CPC020 MCF7 24H-anafranil-10.0
Homo sapiens, Enrichr library LINCS L1000 Chem Pert

Set type: genes differentially expressed after treatment with a drug or compound
Resource: https://clue.io/

Up-regulated or higher (19):
ANKMY1, ATN1, CAPRIN1, CCR9, CD63, CTNNA1, DTNA, DTX2, FERMT2, GNAT1, HAVCR1, HTR2C, HTR3A, IFNW1, ITFG2, L1CAM, TMCO1, ZNF821, ZNF83

Down-regulated or lower (15):
- ABHD2 (abhydrolase domain containing 2, acylglycerol lipase)
- ANAPC5 (anaphase promoting complex subunit 5)
- ASF1A (anti-silencing function 1A histone chaperone)
- ATXN2L (ataxin 2 like)
- C1QL1 (complement C1q like 1)
- CTDP1 (CTD phosphatase 1)
- ELF5 (E74 like ETS transcription factor 5)
- GNPDA1 (glucosamine-6-phosphate deaminase 1)
- SKIC2 (SKI2 subunit of superkiller complex)
- TERT (telomerase reverse transcriptase)
- TIMM17B (translocase of inner mitochondrial membrane 17B)
- TNFRSF21 (TNF receptor superfamily member 21)
- ZNF10 (zinc finger protein 10)
- ZNF783 (zinc finger protein 783)
- ZNHIT2 (zinc finger HIT-type containing 2)
